CPC019 PC3 6H-BRD-K83816656-10.0
Homo sapiens, Enrichr library LINCS L1000 Chem Pert

Set type: genes differentially expressed after treatment with a drug or compound
Resource: https://clue.io/

Up-regulated or higher (43):
- ADCYAP1 (adenylate cyclase activating polypeptide 1)
- ADH5 (alcohol dehydrogenase 5 (class III), chi polypeptide)
- APOE (apolipoprotein E)
- ASIC2 (acid sensing ion channel subunit 2)
- C5 (complement C5)
- CASP10 (caspase 10)
- CCL25 (C-C motif chemokine ligand 25)
- CCR9 (C-C motif chemokine receptor 9)
- CD33 (CD33 molecule)
- CFAP68 (cilia and flagella associated protein 68)
- CFH (complement factor H)
- CMPK1 (cytidine/uridine monophosphate kinase 1)
- CPNE3 (copine 3)
- CRTC3 (CREB regulated transcription coactivator 3)
- CRY2 (cryptochrome circadian regulator 2)
- HSD17B11 (hydroxysteroid 17-beta dehydrogenase 11)
- ISYNA1 (inositol-3-phosphate synthase 1)
- L1CAM (L1 cell adhesion molecule)
- NALF2 (NALCN channel auxiliary factor 2)
- NOS3 (nitric oxide synthase 3)
- NOTCH1 (notch receptor 1)
- PAIP1 (poly(A) binding protein interacting protein 1)
- POLR1HASP (POLR1H antisense, pseudogene)
- PTK2B (protein tyrosine kinase 2 beta)
- PWP1 (PWP1 homolog, endonuclein)
- RAB27A (RAB27A, member RAS oncogene family)
- SLC27A3 (solute carrier family 27 member 3)
- ST6GAL1 (ST6 beta-galactoside alpha-2,6-sialyltransferase 1)
- YWHAE (tyrosine 3-monooxygenase/tryptophan 5-monooxygenase activation protein epsilon)
- ZNF787 (zinc finger protein 787)
- ZNF839 (zinc finger protein 839)
- ZNF84 (zinc finger protein 84)
- ZNF93 (zinc finger protein 93)
- ZNHIT1 (zinc finger HIT-type containing 1)
- ZNHIT3 (zinc finger HIT-type containing 3)
- ZNRF4 (zinc and ring finger 4)
- ZP2 (zona pellucida glycoprotein 2)
- ZPBP (zona pellucida binding protein)
- ZRSR2 (zinc finger CCCH-type, RNA binding motif and serine/arginine rich 2)
- ZSCAN12 (zinc finger and SCAN domain containing 12)
- ZSCAN16 (zinc finger and SCAN domain containing 16)
- ZYX (zyxin)
- ZZEF1 (zinc finger ZZ-type and EF-hand domain containing 1)

Down-regulated or lower (10):
CASP3, COX7C, DDX3X, DOCK6, EED, HMOX1, HUS1, IFNA2, MAPKAPK2, NR4A3
